# CPC006 HA1E 24H-pac 1-10.0

Organism: Homo sapiens
Source: Enrichr library LINCS L1000 Chem Pert
Set type: genes differentially expressed after treatment with a drug or compound
Resource: https://clue.io/

Up-regulated or higher (96):
- AASS (aminoadipate-semialdehyde synthase)
- ABCA4 (ATP binding cassette subfamily A member 4)
- ACAT2 (acetyl-CoA acetyltransferase 2)
- AKR1B1 (aldo-keto reductase family 1 member B)
- ALDH4A1 (aldehyde dehydrogenase 4 family member A1)
- ALDH9A1 (aldehyde dehydrogenase 9 family member A1)
- ALDOA (aldolase, fructose-bisphosphate A)
- ALMS1 (ALMS1 centrosome and basal body associated protein)
- APOA1 (apolipoprotein A1)
- APOE (apolipoprotein E)
- ARHGEF3 (Rho guanine nucleotide exchange factor 3)
- ASCL1 (achaete-scute family bHLH transcription factor 1)
- ASCL3 (achaete-scute family bHLH transcription factor 3)
- ASXL2 (ASXL transcriptional regulator 2)
- BLZF1 (basic leucine zipper nuclear factor 1)
- BMP1 (bone morphogenetic protein 1)
- BTBD3 (BTB domain containing 3)
- C19orf53 (chromosome 19 open reading frame 53)
- C2CD2L (C2CD2 like)
- CA3 (carbonic anhydrase 3)
- CACNA1G (calcium voltage-gated channel subunit alpha1 G)
- CACNA1H (calcium voltage-gated channel subunit alpha1 H)
- CALM1 (calmodulin 1)
- CASC3 (CASC3 exon junction complex subunit)
- CBLL1 (Cbl proto-oncogene like 1)
- CCDC81 (coiled-coil domain containing 81)
- CCKBR (cholecystokinin B receptor)
- CCNB2 (cyclin B2)
- CD300A (CD300a molecule)
- CDC42EP1 (CDC42 effector protein 1)
- CDK5R1 (cyclin dependent kinase 5 regulatory subunit 1)
- CEP164 (centrosomal protein 164)
- CEP76 (centrosomal protein 76)
- CLEC1B (C-type lectin domain family 1 member B)
- CLEC2B (C-type lectin domain family 2 member B)
- CNPPD1 (cyclin Pas1/PHO80 domain containing 1)
- COL4A1 (collagen type IV alpha 1 chain)
- COL9A3 (collagen type IX alpha 3 chain)
- COLGALT2 (collagen beta(1-O)galactosyltransferase 2)
- CPD (carboxypeptidase D)
- CRELD2 (CRELD disulfide isomerase 2)
- CRTC3 (CREB regulated transcription coactivator 3)
- CRY2 (cryptochrome circadian regulator 2)
- CRYGA (crystallin gamma A)
- CRYGB (crystallin gamma B)
- CRYGC (crystallin gamma C)
- CWH43 (cell wall biogenesis 43 C-terminal homolog)
- CYP2E1 (cytochrome P450 family 2 subfamily E member 1)
- DDB2 (damage specific DNA binding protein 2)
- DNAJA2 (DnaJ heat shock protein family (Hsp40) member A2)
- ELOVL2 (ELOVL fatty acid elongase 2)
- FAM182B (family with sequence similarity 182 member B)
- FBXO24 (F-box protein 24)
- FLJ42627 (uncharacterized LOC645644)
- FZD9 (frizzled class receptor 9)
- GHR (growth hormone receptor)
- GNAI3 (G protein subunit alpha i3)
- GOLGA1 (golgin A1)
- GTF2H3 (general transcription factor IIH subunit 3)
- GUCY1B1 (guanylate cyclase 1 soluble subunit beta 1)
- GYS1 (glycogen synthase 1)
- H2BC8 (H2B clustered histone 8)
- HADHA (hydroxyacyl-CoA dehydrogenase trifunctional multienzyme complex subunit alpha)
- HLF (HLF transcription factor, PAR bZIP family member)
- HNRNPAB (heterogeneous nuclear ribonucleoprotein A/B)
- HS3ST3A1 (heparan sulfate-glucosamine 3-sulfotransferase 3A1)
- IFNAR1 (interferon alpha and beta receptor subunit 1)
- IFT122 (intraflagellar transport 122)
- INVS (inversin)
- ITGA8 (integrin subunit alpha 8)
- ITSN1 (intersectin 1)
- JMJD7 (jumonji domain containing 7)
- KIR2DS5 (killer cell immunoglobulin like receptor, two Ig domains and short cytoplasmic tail 5)
- KLHL20 (kelch like family member 20)
- LONP2 (lon peptidase 2, peroxisomal)
- MBNL2 (muscleblind like splicing regulator 2)
- MPC2 (mitochondrial pyruvate carrier 2)
- NKAPD1 (NKAP domain containing 1)
- NPAS1 (neuronal PAS domain protein 1)
- NPDC1 (neural proliferation, differentiation and control 1)
- NUP214 (nucleoporin 214)
- OGT (O-linked N-acetylglucosamine (GlcNAc) transferase)
- PDGFRA (platelet derived growth factor receptor alpha)
- PLPBP (pyridoxal phosphate binding protein)
- PPP1R17 (protein phosphatase 1 regulatory subunit 17)
- PSMB8 (proteasome 20S subunit beta 8)
- PTN (pleiotrophin)
- PUS7L (pseudouridine synthase 7 like)
- RNF34 (ring finger protein 34)
- SEC63 (SEC63 protein translocation regulator)
- STIMATE (STIM activating enhancer)
- TANK (TRAF family member associated NFKB activator)
- TPI1 (triosephosphate isomerase 1)
- USP15 (ubiquitin specific peptidase 15)
- YIPF1 (Yip1 domain family member 1)
- ZDHHC11 (zDHHC palmitoyltransferase 11)

Down-regulated or lower (77):
HDGFL3, HCN2, CSNK1G1, GCNT3, PRKACA, ASB1, CDC23, MICALL1, TMEM242, PVR, ADAR, OXCT1, ZNHIT2, HROB, CDKL5, CPS1, EHMT1, CYP51A1, CD7, DTNA, ZNHIT6, XBP1, COL1A1, ARHGAP32, NR2E3,
NOSIP, ZNF787, CACNB1, ATP6V1D, ZSCAN12, ASAH1, NUSAP1, MFNG, CABIN1, ARHGAP15, FAM149B1, ZNF783, ATG3, EPHA3, IRF5, DAXX, HGF, CPS1-IT1, RPN1, IGFALS, ADCY2, BAD, CBFA2T2, CRHR2, PAICS,
MNAT1, TSPAN3, H3C11, AQP1, BAHCC1, DCT, DICER1, ATP5MJ, AP1S2, CMKLR1, CAPN1, CCL5, PTBP2, LPGAT1, RFC2, ZNF79, HTT, ANKRD36BP2, KIAA0485, MSH6, ZNHIT3, CDK5RAP3, PDE4DIP, MYL9, ARID5B,
ERBIN, DKK3
